Set: CPC006 PL21 6H-bo2 (inhibits rad51)-40.0
Species: Homo sapiens
Database: Enrichr library LINCS L1000 Chem Pert
Set type: genes differentially expressed after treatment with a drug or compound
Resource: https://clue.io/

Up-regulated or higher (100):
- ACKR4 (atypical chemokine receptor 4)
- ACTG1 (actin gamma 1)
- ADCK2 (aarF domain containing kinase 2)
- ADH5 (alcohol dehydrogenase 5 (class III), chi polypeptide)
- AGK (acylglycerol kinase)
- AKR1C1 (aldo-keto reductase family 1 member C1)
- ALDH18A1 (aldehyde dehydrogenase 18 family member A1)
- ANXA2P1 (annexin A2 pseudogene 1)
- ARHGAP12 (Rho GTPase activating protein 12)
- ARHGEF18 (Rho/Rac guanine nucleotide exchange factor 18)
- ASRGL1 (asparaginase and isoaspartyl peptidase 1)
- ATP2C1 (ATPase secretory pathway Ca2+ transporting 1)
- BCAT2 (branched chain amino acid transaminase 2)
- BMP8A (bone morphogenetic protein 8a)
- C2CD5 (C2 calcium dependent domain containing 5)
- CALCRL (calcitonin receptor like receptor)
- CALY (calcyon neuron specific vesicular protein)
- CAPRIN1 (cell cycle associated protein 1)
- CBLL1 (Cbl proto-oncogene like 1)
- CCHCR1 (coiled-coil alpha-helical rod protein 1)
- CCL18 (C-C motif chemokine ligand 18)
- CCL25 (C-C motif chemokine ligand 25)
- CDH3 (cadherin 3)
- CDH4 (cadherin 4)
- CDHR1 (cadherin related family member 1)
- CFAP410 (cilia and flagella associated protein 410)
- CIB2 (calcium and integrin binding family member 2)
- CLDN7 (claudin 7)
- CLIP1 (CAP-Gly domain containing linker protein 1)
- COIL (coilin)
- COMMD4 (COMM domain containing 4)
- COPS7B (COP9 signalosome subunit 7B)
- COPS8 (COP9 signalosome subunit 8)
- CTSS (cathepsin S)
- CTSZ (cathepsin Z)
- DECR1 (2,4-dienoyl-CoA reductase 1)
- DENR (density regulated re-initiation and release factor)
- DICER1 (dicer 1, ribonuclease III)
- DLEC1 (DLEC1 cilia and flagella associated protein)
- DOCK6 (dedicator of cytokinesis 6)
- DVL1 (dishevelled segment polarity protein 1)
- EI24 (EI24 autophagy associated transmembrane protein)
- EIF3G (eukaryotic translation initiation factor 3 subunit G)
- ERAP1 (endoplasmic reticulum aminopeptidase 1)
- ERLIN1 (ER lipid raft associated 1)
- FAM135A (family with sequence similarity 135 member A)
- FAM149B1 (family with sequence similarity 149 member B1)
- FBXO9 (F-box protein 9)
- FGF14 (fibroblast growth factor 14)
- FN1 (fibronectin 1)
- FZD1 (frizzled class receptor 1)
- GBP2 (guanylate binding protein 2)
- GM2A (ganglioside GM2 activator)
- GREM2 (gremlin 2, DAN family BMP antagonist)
- GUCY1B1 (guanylate cyclase 1 soluble subunit beta 1)
- GULP1 (GULP PTB domain containing engulfment adaptor 1)
- H3C11 (H3 clustered histone 11)
- HAX1 (HCLS1 associated protein X-1)
- HMOX1 (heme oxygenase 1)
- HSP90B1 (heat shock protein 90 beta family member 1)
- HSPH1 (heat shock protein family H (Hsp110) member 1)
- HUNK (hormonally up-regulated Neu-associated kinase)
- HUS1 (HUS1 checkpoint clamp component)
- ICA1 (islet cell autoantigen 1)
- IGHM (immunoglobulin heavy constant mu)
- IL22RA1 (interleukin 22 receptor subunit alpha 1)
- IL6ST (interleukin 6 cytokine family signal transducer)
- INF2 (inverted formin 2)
- INSL6 (insulin like 6)
- IPPK (inositol-pentakisphosphate 2-kinase)
- ITGB3 (integrin subunit beta 3)
- ITM2B (integral membrane protein 2B)
- JUN (Jun proto-oncogene, AP-1 transcription factor subunit)
- KDM4A (lysine demethylase 4A)
- KDM4B (lysine demethylase 4B)
- KIAA0753 (KIAA0753)
- KLF6 (KLF transcription factor 6)
- LAMA4 (laminin subunit alpha 4)
- MELK (maternal embryonic leucine zipper kinase)
- NALF1 (NALCN channel auxiliary factor 1)
- NPM1 (nucleophosmin 1)
- NTRK2 (neurotrophic receptor tyrosine kinase 2)
- PHGDH (phosphoglycerate dehydrogenase)
- PLA2G15 (phospholipase A2 group XV)
- PPWD1 (peptidylprolyl isomerase domain and WD repeat containing 1)
- PTK2B (protein tyrosine kinase 2 beta)
- RFC2 (replication factor C subunit 2)
- RRP1B (ribosomal RNA processing 1B)
- TAPBPL (TAP binding protein like)
- TMED10 (transmembrane p24 trafficking protein 10)
- TRIB3 (tribbles pseudokinase 3)
- TRIM13 (tripartite motif containing 13)
- TRPM3 (transient receptor potential cation channel subfamily M member 3)
- ULK2 (unc-51 like autophagy activating kinase 2)
- VAPB (VAMP associated protein B and C)
- XBP1 (X-box binding protein 1)
- ZNF586 (zinc finger protein 586)
- ZWINT (ZW10 interacting kinetochore protein)
- ZXDB (zinc finger X-linked duplicated B)
- ZXDC (ZXD family zinc finger C)

Down-regulated or lower (60):
AAK1 ABCG1 ABI2 ADAM28 AKR7A3 ALCAM ALDH3B1 ALDH4A1 ALDH9A1 ALG12 ANO10 ARL6IP4 ATP6V0C ATP6V1A BHMT2 BRCA1 C2orf72 C6orf62 CACTIN CCND3 CD320 CDC16 CNOT4 COMT CRY2
DAG1 DAP DCAF8 DCPS DNTTIP2 EHD2 EIF4B GPAA1 H4C4 HEMK1 HINT1 HTR3A IDH3A ITCH KDR L1CAM LAMA2 LDAH MAPKBP1 MTERF3 NCK2 P2RY14 P2RY2 PPIL2 PTK2
RBCK1 RETREG2 SESN1 SGF29 SKIC2 SLC35F6 STX1A TGM1 ZNF10 ZNF839
